Gene set: Genes Up-Regulated In HDACi-9b Treated PBMCs From Friedreich Ataxia Patients Vs Controls GSE30933
Species: Mus musculus
Database: Enrichr library HDSigDB Mouse 2021
Study: GSE30933
Set type: gene signatures collected for Huntington's disease research
Resource: https://www.hdinhd.org/

Genes (800):
Ripk3, Dpp7, Gab3, B4galt7, Pld3, Abhd16a, Pacs2, Ttc23, Card9, Mlkl, Arpc4, Tor1b, Rasal1, Tpm2, Sgpl1, C1qtnf6, Frs3, Tnk2, Dok3, Havcr2, Mamdc4, Mical1, Dynlrb1, Rgs12, Cd68,
Myo7a, Dhdh, Ano10, Aldh3b1, Oplah, Jaml, Nat8f6, Gorasp1, Fah, Npc1, Pmp22, Rbp1, Zbtb48, Eif5a, Arid3a, Aplp2, Cstf3, Aspscr1, Fig4, Dusp23, Rpgrip1, Cysltr1, Lyl1, Hrh1, Rxra,
Zyx, Gab2, Tnfrsf1a, Celf6, Tfeb, Adora2b, Tlr4, Serpinf2, Ncf2, Mgll, Ppfibp2, Dusp3, Abi3, Yipf3, Galk1, Pygl, Myo1f, Chst13, Edem2, Haghl, Rragd, P4ha2, Cdc42ep4, Ptms, Lrrc25,
Bcap31, Cldn15, Daglb, Tsc22d3, Vkorc1, Pigq, Arsb, Manba, Lrpap1, Pax8, Osgin1, Pced1a, Pram1, Lztr1, Unc13b, Sds, Pdlim7, Gng11, Bckdk, Anxa2, Apoc1, Gabbr1, Gtpbp2, Irf7, Tmem219,
Vps28, Blvra, Ddx41, Hexb, Rpp21, Ly86, Ephb2, Eno3, Eif2ak1, Pmfbp1, Gas7, Phyh, Dhx58, Cinp, Macroh2a1, Vegfb, Lmna, Tbc1d2, Rpn2, Ak1, Ltk, Cyth4, Hsd17b4, Rassf7, Zdhhc7,
Jup, Flcn, Nr1h3, Smad6, Ahnak, Loxl3, Anpep, Lair1, Naprt, Nudt16, Vps16, Sorbs3, Elf4, Txnrd2, Gpx1, Pnma3, Top3b, Xcl1, Tmem9, Ergic3, Selenoo, Atp13a1, Cyren, Acadvl, Gpr35,
Msr1, Bag6, Kifc2, Pdgfrl, Dapk1, Nupr1, Olig1, Asgr1, Tbc1d22a, Rilp, Cd33, Arfgap2, Rnase4, Psap, Cat, P2ry6, Tnfrsf1b, Atp6v0c, Sdsl, Tmem115, Pttg1ip, Mertk, Ncf4, Tnfsf13, Arhgap33,
Pygb, Hps3, Lgals2, Zmynd15, Tubg2, Ankrd33, Sat1, Ascc2, Trabd, Abhd12, Ntan1, Plcb2, Dgcr6, Ms4a14, Hamp2, Slc15a3, Cyba, Trim3, Aoc1l1, Hesx1, Bcl2l2, Iffo1, Epas1, Lgmn, Snx8,
Vash1, Ogfrl1, Slx1b, Eepd1, Slc39a11, Plaur, Glipr1, Bmf, Rnase6, Slc33a2, Adk, Scamp2, Asrgl1, Dpm3, Akr1a1, Hectd3, Cyfip1, Scpep1, Basp1, Atp6ap1, Nrros, Slc26a11, P2rx4, Wdr81, Tmc6,
Id2, Comt, Med25, Cystm1, Slc2a8, Arhgef11, Galt, Sigirr, Sgsh, Plbd2, Axl, Faah, Zbtb40, Por, Gnpda1, Tmem268, Rnf130, Uba7, Gusb, Arhgap4, Cimap1b, Itgb5, Arhgef2, Efemp2, Rsrp1,
Trerf1, Tyk2, Ptcd1, Lrrc45, Accs, Csf3r, Homer3, Tns1, Plekho2, Farp1, Ptpro, A2m, Ifit1bl1, Rnpep, Cygb, Zbtb46, Lamb2, Stab1, Kmt5c, Tmem163, Plod1, Apbb3, Zgpat, Slc35f6, Serpinf1,
Hagh, Tnfaip2, Dgat1, Cd84, Scnm1, Cd86, Fdxr, Ifi27l2b, Smarcd3, Colec12, Slc27a1, Pfkfb4, Clcn7, Adap2, Pnkd, Dok2, Tmsb10, Sil1, Mvb12a, Ifi30, Tcirg1, Ccs, Il10, Atp6v0d1, Def8,
Gmppa, Ncstn, Ddx27, Pop5, Tmem138, Cd300a, Ddah2, Clec1a, Sema4a, Epdr1, Trpv4, Nisch, Ifitm2, Slc7a8, Snhg11, Atp6v0a1, Zmiz1, Slc27a3, Mafb, Bricd5, Rusf1, Lrsam1, Cacna2d4, Cyp2s1, Trip6,
Tmem143, Aamdc, Brat1, Tfpt, Cd14, Slc23a2, Armcx3, Cd300c, Fam3a, Hspbap1, Nrep, Capg, Orai3, Cldn23, Flad1, Evi5l, Cpne8, Pigp, Rab4b, Suox, Rab31, Marco, Snx24, Fxyd6, Arrb1,
Tst, Trpm4, Nudt14, Gnb4, Osbpl7, Tbc1d9b, Slc38a10, Cdk5rap3, Slc52a2, Ier5l, Tmem255b, Slc11a1, Ctsa, Tpcn1, Lep, Agap3, C2, Camk1, Ssc4d, Gmpr, Metrnl, Cavin3, Ccdc106, Copg1, Scarb1,
Clec7a, Apobr, Lst1, Snca, Marchf1, Acot10, Rrbp1, Ppdpf, Tcn2, Gnaq, Hsd17b14, Plxna3, Dhrs9, Rassf4, Ankrd44, Plau, Rtn4r, Tmem120a, C3, Asgr2, Ces4a, Calml4, Gm2a, Triobp, Slc43a2,
Tyrobp, Lgals9, Kcnma1, Coro1b, Spatc1l, Hgh1, Gaa, Pi4k2a, Gas6, Marchf2, Dcxr, Slc36a1, Myo18a, Zmynd10, Nox3, Cfd, Tmem205, Slc67a1, Hdac11, Tmem51, Ehd4, Cacna2d3, Trem2, Ifitm1, Pkib,
Parvg, Rras, Rab32, Fmnl2, Mcoln1, Amt, Tnni2, Fam13a, Lgals1, Parp10, Vav2, Stmn3, Rnf13, Abr, Ankhd1, Clec3b, C5ar1, Idh1, Gsdme, Map3k3, Sfxn3, Map3k6, Ttyh3, Tmem37, Cebpd,
Slc7a7, E4f1, Slc68a1, Rab24, Lrmda, Hs3st2, Npepl1, Neu1, Ltbr, Trim65, Zeb2, Card19, Wipi1, Ctnna1, Sharpin, P3h1, Cd36, Nrbp2, Gbgt1, Lpar6, Tbxas1, Fam50a, Fuca1, Hs1bp3, Glmp,
Slc11a2, Slc35a2, Wdr91, Prkcd, Tpd52l2, Fzd2, Cd4, Abcc5, Ada, Ubxn6, Crtap, Trim47, Tymp, Lrrc28, Tmem234, Ctns, Epb41l3, Faap100, Ap2m1, Crat, Tagln, Cd63, Trim14, Srpx, Atp6v0b,
Mgat1, Slc47a1, Atox1, Stard8, Hgs, Eml3, Rnf135, Abcg1, Rab20, Hmox1, Creg1, Strn4, Tspan32, Med8, Fzd9, Arhgap30, Aldh16a1, Dnajb12, Sipa1, Piwil2, Pcbd1, Atp6v1f, Tmem175, Pdpn, Ang6,
Tceal9, Tmbim1, Nadsyn1, Yif1b, Sh3tc1, Cbr1, Kat2a, Mettl27, Slc38a7, Tent5a, Fgr, Atg16l2, Fpr3, Aph1b, Alox5, Timp2, Drc10, Igflr1, Fes, Id3, Capn3, Naglu, Shb, Eva1b, Rb1,
Ift122, Pecam1, Rnase1, Pla2g4b, Zp3, Lrch4, Rab3il1, Tmem86a, Adam15, Plekho1, Chst7, Hnmt, Slc12a9, Cuedc1, Clip2, Arhgap10, Fgfr2, Itsn1, Slc37a4, Alg3, Ap2s1, Nubp1, St6galnac2, Phactr1, St3gal6,
Ms4a7, Sco2, Pidd1, Mmp19, Rnf123, Ltc4s, Rbp7, Dennd6b, Lilra5, Snapc2, Mrps25, Csf1r, Ccr1, Cd300ld4, Tcf4, Eef1akmt3, Pdia6, Asah1, Mir22hg, Abtb1, Ddrgk1, Best1, Gpr162, Pacsin1, Crybb1,
Rnf166, Stxbp2, Gal3st4, Dennd1c, Ctsd, Timm17b, Pak1, Rcn3, Robo3, Acp2, Pomt1, Alyreffm7, Cd300lf, Tpcn2, Pepd, Smox, Pla2g15, Usf1, Tcf25, Fpr-rs7, Ttyh2, Slc8b1, Gpnmb, Myo9b, Sipa1l2,
Tmem144, Rgl2, Cpsf1, Mif4gd, Hk3, Emp1, Wdfy2, Cstb, Ninj1, Ccdc24, Clmn, Adamtsl4, Epn1, Spata20, Nlrc4, Slc25a19, Sema6b, Strada, Bri3, Rin2, Vmp1, Cog1, Bscl2, Ctsl, Il10rb,
Siglecl2, Cd163, Syne4, Gpbar1, Shkbp1, B3gnt8, G6pc3, Kcnj5, Adcy4, Adhfe1, Cyria, Abcd1, Entpd1, Rnasek, Lrrc3, Adck5, Nsmce1, Slc29a3, Pex10, Spsb3, Rapgef1, Wnt10b, Abhd8, Slc26a6, Avpi1,
Anxa5, Smpdl3a, Slc2a9, Kcnmb1, Plekhb2, Pex11g, Gpr137b, Ms4a4a, Gga1, Adap1, Timp1, Snx33, Nadk, Uros, Stx3, Cfp, Glb1, Grn, Iqgap2, Dedd2, Niban2, Susd1, Pilrb2, Csad, Ppm1m,
Pnpla7, Fam234a, Mpp1, Fam20c, Spire1, Gde1, Mitf, Dmxl2, Clec11a, Pon2, Rnh1, Cpq, Fam193b, Npl, Cd9, Rbms2, Tspo, Vac14, Ptrh1, Paqr4, Cdh23, Hmgcl, Olfml2b, Wdr13, Pycard,
Stard5, Slc38a6, Slc48a1, Renbp, Abcc3, Slc6a6, Slc22a16, Slc25a34, Fntb, Noxa1, Fcgrt, Atp6v1d, Pparg, Ssh3, Sult1a1, Arhgap27, Rps6ka2, Pkd2l1, Agrp, Smug1, Atg7, Spns1, Arhgap26, Cracdl, Tarbp2,
Ttc21a, Galc, Nod2, Emilin2, Gchfr, Itga5, Lgals3, Impdh1, Tm6sf1, Shfl, Myo5a, Ccdc9b, Uggt2, Tlr5, Trmt1, Snx11, Zfhx3, Dab2, Lacc1, Mroh7, Tspan4, Igf2bp2, Sirpa, Man1b1, Mbd6,
Ppp1r15a, Ano6, Stk25, Dpep2, Vat1, Tex264, Rbm43, Dagla, Tpra1, Tnfrsf21, Slc37a2, Mlph, Nagk, Fads3, Nlrp3, Ascl2, Osbpl1a, Acp5, Mapk13, Them6, Bmp2k, Mob3a, Cfap46, Nrp1, Adora3
